VU-0155056
Homo sapiens, Enrichr library LINCS L1000 Chem Pert Consensus Sigs

Set type: genes differentially expressed after treatment with a drug or compound
Resource: https://maayanlab.cloud/sigcom-lincs/#/Download

Up-regulated or higher (250):
ABCC5, ABCD1, ACACA, ACAT2, ACTG2, ADRB2, AHNAK2, AIM2, AKR7A2, AKR7A3, ALDOB, ALDOC, ANXA13, APOE, AQP3, ATAD2, ATP2A3, AVPI1, AZGP1, BACE2, BCR, BPIFA1, BRD8, BTBD3, CALB1,
CALCA, CALML5, CASP2, CCL21, CCL5, CCNG1, CD79A, CDC25B, CDKN2A, CEACAM1, CEACAM5, CEACAM6, CEMIP, CETN2, CGA, CIAO3, COBL, COL16A1, COL1A1, COL5A2, CPS1, CRLF1, CTSA, CTSW, CUL4B,
CYTL1, DAG1, DDAH2, DHCR24, DHCR7, DHTKD1, DNM1L, DOCK9, DPY19L1, DSC3, DSG1, E2F2, EAPP, EFNA1, EIF1AY, EIF3B, ELF5, ELOVL2, EPHB2, EPHB3, EPHB4, EPPK1, ERG28, FABP1, FAM114A1,
FAM50A, FARP1, FDPS, FGFR3, FGFR4, FKBP5, FLNA, FOXN3, FZD2, GCHFR, HAO2, HEPH, HERC5, HES1, HLA-DQA1, HMG20B, HMGB3, HOXB6, HOXB7, HOXC6, HSPA1A, IDE, IDH2, IDI1, IFI6,
IFIT1, IFIT3, IFITM1, IMPA2, IRAK1, ISG20, JADE2, KANK2, KDM3A, KDM5D, KIF20A, KLF5, KLHL21, KLK11, KLK12, KRT14, KRT16, LAP3, LDLR, LGALS4, LGR4, LPIN1, LPIN2, LSM5, LSS,
LUM, MAF, MAGEA12, MAGEA3, MAGEA6, MAGED2, MAP3K5, MAP7, MAST2, MBOAT7, MED16, MFGE8, MFSD12, MKNK2, MLXIP, MME, MSLN, MSMB, MUC5B, MYBL1, NARF, NAV2, NAXD, NBL1, NEBL,
NEFH, NHERF1, NPR3, NPTX1, NR2F1, NR2F2, NSDHL, NTS, OAS1, ODC1, PAEP, PAX5, PCP4, PCSK1, PDK1, PDZK1IP1, PDZRN3, PER3, PF4, PHF10, PLK1, PLPP2, POSTN, POU2AF1, PPP3CA,
PRKACB, PSIP1, PXMP2, PYGB, RABEP2, RAD51C, RASA4, RBM5, RHBDF1, RPA3, RPS4Y1, RREB1, RUFY1, S100A10, S100P, SCD, SEMA3F, SERPINA3, SFRP1, SGK1, SLC10A3, SLC12A2, SLC22A8, SLC24A3, SLC2A1,
SLC37A4, SLC6A14, SLC7A7, SLCO4A1, SNAP25, SPAG4, SPINK1, SPINK4, SPON2, SQLE, SSR4, SSX2IP, ST6GALNAC2, STAP2, STK24, STUB1, SYNE2, TACC2, TACC3, TBL1X, TCN1, TECR, TFF1, TFF3, TGFBR3,
TGM2, THOC2, TM7SF2, TMX4, TPCN1, TRAF5, TRIM29, TRPM4, TSPAN8, TST, TUBA4A, UCP2, UGT2B17, UGT2B28, VCL, VSNL1, WASHC4, WNT4, WWC3, ZBTB16, ZCCHC24, ZDHHC14, ZMYND8, ZNF185, ZYX

Down-regulated or lower (246):
PDLIM5, KYNU, ALCAM, UCK2, ACTA1, ZNF134, DKK1, FHL1, CCN1, KLHL41, ANXA1, GAP43, ELAVL4, SLC26A2, KMO, SULT1A1, SRPX2, TMEM47, SAMSN1, ALOX5AP, NMB, KAZN, ADA, GRK3, HTR2B,
NLRP2, IL1R1, EGR2, NECTIN3, ACADVL, AGO3, PDE4DIP, TARBP1, NAP1L3, SCD5, BHLHE41, PLVAP, DNAJA3, TIAM1, POPDC3, AKAP12, CP, TTN, ITM2A, ELANE, RCAN1, PEX11A, BEX3, RND3, MPZL2,
SCGB2A2, TIPARP, BAG2, UST, SOX17, CFI, BEX4, CLEC3B, PDE8B, MYOT, PRPF4, TUBB6, ATF3, PFN2, GLTP, MFAP5, CD200, CYP4B1, ZNF264, TSEN2, MT1E, LDLRAD4, PIK3R1, SYBU, NFATC3,
RDX, TNNC1, GPM6B, SPARCL1, KRT19, SELENOW, DUSP5, SLC5A6, PRKCQ, MCTP1, PRRX1, PDGFD, KRT5, EXOSC4, LTF, STMN4, RAB11FIP2, DIO2, CPVL, DMXL2, CREB1, ZSCAN18, BTG3, IL1A, S100A8,
OLFM1, RRAGD, CA3, TSPAN12, SLC25A14, CEACAM8, FRZB, ZBTB20, RNASE1, TCEAL9, ANXA10, PNMA2, GTPBP8, COX7A1, TMEM100, CRABP1, CADM1, CD74, TIMM17A, CYP1A2, EDEM1, GUCY1A1, LYZ, PLPPR4, SCN3A,
RAB14, LPXN, LAPTM4B, CHRDL1, ZNF329, GATA3, EREG, CSTA, PRTN3, CAMK2N1, PHLDA1, NDFIP1, GCLC, NRCAM, RIMS3, GPX1, CLDN7, VEGFA, ZBED2, IKBKE, SPIN1, FHL2, SFN, PPID, ARHGDIB,
WIF1, GJA1, AKR1C3, OLR1, CDH2, RCAN2, GAL, DAPK1, ADAMTS1, OMD, GPR65, THAP1, ZNF551, CLIC5, SDHAF3, LAIR1, NIP7, CPA3, PDP1, TNFAIP6, PEG3, CHRNA3, ENPP4, ADH1B, UCHL1,
GALNT14, LPAR1, DLK1, CLU, BCAT1, ADGRL2, SERPINB2, SLN, MMP10, PLS3, PPP1R15A, HDAC9, AKR1C1, BPGM, SLC15A2, ARMCX2, ASNS, VEGFC, POLE3, IFNAR2, RAB38, RGS5, ZBTB10, MPPED2, ARMCX3,
FLT1, RPS5, EMP1, TWIST1, MYBPC1, ZNF331, MREG, GNAQ, ARPP19, MSANTD2, CFD, AREG, VEGFD, DYNC1LI2, ZNF415, MSX1, CRISP3, TNFAIP2, ZNF304, WSB2, PPM1B, SCGB2A1, EDNRB, EIF5A, PECR,
SMURF2, AKR1C2, CAV1, CXCL14, PKIA, MRPS10, TBX3, PXN, AHR, RAD23B, ARMCX6, PTN, TSPAN7, TFPI2, CYB5R1, ABCA8, LARP6, YRDC, ST6GALNAC5, S100A9, MMP19
